Organism: Homo sapiens
Source: Harmonizome dataset Tahoe Therapeutics Tahoe 100M Perturbation Atlas
Set type: drug perturbation
Association: gene-drug perturbation associations by differential expression of gene following drug perturbation
Measurement: gene expression by RNA-seq

Increased expression (100):
- VEGFA (vascular endothelial growth factor A)
- MYH9 (myosin heavy chain 9)
- EEF2 (eukaryotic translation elongation factor 2)
- CD44 (CD44 molecule (IN blood group))
- EEF1A1 (eukaryotic translation elongation factor 1 alpha 1)
- LDHA (lactate dehydrogenase A)
- COL6A3 (collagen type VI alpha 3 chain)
- RPS3 (ribosomal protein S3)
- SFTPA2 (surfactant protein A2)
- ZMIZ1 (zinc finger MIZ-type containing 1)
- HSP90AB1 (heat shock protein 90 alpha family class B member 1)
- AKAP12 (A-kinase anchoring protein 12)
- IGFN1 (immunoglobulin like and fibronectin type III domain containing 1)
- HLA-B (major histocompatibility complex, class I, B)
- FN1 (fibronectin 1)
- COL5A1 (collagen type V alpha 1 chain)
- APP (amyloid beta precursor protein)
- HLA-A (major histocompatibility complex, class I, A)
- PDE10A (phosphodiesterase 10A)
- SPTBN1 (spectrin beta, non-erythrocytic 1)
- CALR (calreticulin)
- FLNA (filamin A)
- RPS27A (ribosomal protein S27a)
- ENO1 (enolase 1)
- IQCJ-SCHIP1 (IQCJ-SCHIP1 readthrough)
- RPL23 (ribosomal protein L23)
- P4HA2 (prolyl 4-hydroxylase subunit alpha 2)
- RPL26 (ribosomal protein L26)
- NPM1 (nucleophosmin 1)
- RPS12 (ribosomal protein S12)
- SMAD3 (SMAD family member 3)
- MLPH (melanophilin)
- KCNMA1 (potassium calcium-activated channel subfamily M alpha 1)
- TMSB10 (thymosin beta 10)
- PPP1R15A (protein phosphatase 1 regulatory subunit 15A)
- IER3 (immediate early response 3)
- HSP90B1 (heat shock protein 90 beta family member 1)
- TMSB4X (thymosin beta 4 X-linked)
- RAB7A (RAB7A, member RAS oncogene family)
- RACK1 (receptor for activated C kinase 1)
- HSPA8 (heat shock protein family A (Hsp70) member 8)
- HLA-C (major histocompatibility complex, class I, C)
- MKI67 (marker of proliferation Ki-67)
- RPL37A (ribosomal protein L37a)
- VCAN (versican)
- OPTN (optineurin)
- HNRNPU (heterogeneous nuclear ribonucleoprotein U)
- SQSTM1 (sequestosome 1)
- WTAP (WT1 associated protein)
- RPS4X (ribosomal protein S4 X-linked)
- BHLHE40 (basic helix-loop-helix family member e40)
- MACF1 (microtubule actin crosslinking factor 1)
- BNIP3 (BCL2 interacting protein 3)
- THBS2 (thrombospondin 2)
- COL4A2 (collagen type IV alpha 2 chain)
- SET (SET nuclear proto-oncogene)
- EIF4H (eukaryotic translation initiation factor 4H)
- RPS18 (ribosomal protein S18)
- C3 (complement C3)
- KDM3A (lysine demethylase 3A)
- HDLBP (high density lipoprotein binding protein)
- CDH13 (cadherin 13)
- RPLP2 (ribosomal protein lateral stalk subunit P2)
- NEDD4L (NEDD4 like E3 ubiquitin protein ligase)
- CTSB (cathepsin B)
- GADD45B (growth arrest and DNA damage inducible beta)
- FRMPD4 (FERM and PDZ domain containing 4)
- AFDN (afadin, adherens junction formation factor)
- FAM20C (FAM20C golgi associated secretory pathway kinase)
- ICAM1 (intercellular adhesion molecule 1)
- EEF1G (eukaryotic translation elongation factor 1 gamma)
- ACTN1 (actinin alpha 1)
- RPL3 (ribosomal protein L3)
- ARRDC3 (arrestin domain containing 3)
- B2M (beta-2-microglobulin)
- HSPA5 (heat shock protein family A (Hsp70) member 5)
- RPS2 (ribosomal protein S2)
- RPL13A (ribosomal protein L13a)
- UBAP2L (ubiquitin associated protein 2 like)
- GRIN2A (glutamate ionotropic receptor NMDA type subunit 2A)
- NACA (nascent polypeptide associated complex subunit alpha)
- PGK1 (phosphoglycerate kinase 1)
- DST (dystonin)
- RPS8 (ribosomal protein S8)
- ZFAND3 (zinc finger AN1-type containing 3)
- DDIT4 (DNA damage inducible transcript 4)
- AHNAK (AHNAK nucleoprotein)
- PDIA6 (protein disulfide isomerase family A member 6)
- CD70 (CD70 molecule)
- PTMA (prothymosin alpha)
- SYNCRIP (synaptotagmin binding cytoplasmic RNA interacting protein)
- RPS10 (ribosomal protein S10)
- CUL4B (cullin 4B)
- PHF3 (PHD finger protein 3)
- DNAJC5 (DnaJ heat shock protein family (Hsp40) member C5)
- SF3B2 (splicing factor 3b subunit 2)
- AHDC1 (AT-hook DNA binding motif containing 1)
- NRN1 (neuritin 1)
- RPL11 (ribosomal protein L11)
- IGFBP3 (insulin like growth factor binding protein 3)

Decreased expression (100):
- SOD2 (superoxide dismutase 2)
- GAPDH (glyceraldehyde-3-phosphate dehydrogenase)
- JMJD1C (jumonji domain containing 1C)
- EDIL3 (EGF like and discoidin domains 3)
- IFIT2 (interferon induced protein with tetratricopeptide repeats 2)
- NDRG1 (N-myc downstream regulated 1)
- TAPBP (TAP binding protein)
- TENT5A (terminal nucleotidyltransferase 5A)
- PABPC1 (poly(A) binding protein cytoplasmic 1)
- BICC1 (BicC family RNA binding protein 1)
- RTN4 (reticulon 4)
- EGR1 (early growth response 1)
- TXNIP (thioredoxin interacting protein)
- EIF2AK2 (eukaryotic translation initiation factor 2 alpha kinase 2)
- FNDC3B (fibronectin type III domain containing 3B)
- CCNL1 (cyclin L1)
- VCL (vinculin)
- UBA6 (ubiquitin like modifier activating enzyme 6)
- TANC2 (tetratricopeptide repeat, ankyrin repeat and coiled-coil containing 2)
- SBF2 (SET binding factor 2)
- EXT1 (exostosin glycosyltransferase 1)
- SERPINE1 (serpin family E member 1)
- PDIA3 (protein disulfide isomerase family A member 3)
- TSC22D2 (TSC22 domain family member 2)
- IFIT3 (interferon induced protein with tetratricopeptide repeats 3)
- DLG1 (discs large MAGUK scaffold protein 1)
- RBPJ (recombination signal binding protein for immunoglobulin kappa J region)
- P4HA1 (prolyl 4-hydroxylase subunit alpha 1)
- IMMP2L (inner mitochondrial membrane peptidase subunit 2)
- RPS24 (ribosomal protein S24)
- RICTOR (RPTOR independent companion of MTOR complex 2)
- UBE2H (ubiquitin conjugating enzyme E2 H)
- VMP1 (vacuole membrane protein 1)
- MAGT1 (magnesium transporter 1)
- NPEPPS (aminopeptidase puromycin sensitive)
- ZNFX1 (zinc finger NFX1-type containing 1)
- WASF2 (WASP family member 2)
- CASK (calcium/calmodulin dependent serine protein kinase)
- IL1RAPL1 (interleukin 1 receptor accessory protein like 1)
- ASH1L (ASH1 like histone lysine methyltransferase)
- ERBIN (erbb2 interacting protein)
- AVL9 (AVL9 cell migration associated)
- WDR45B (WD repeat domain 45B)
- ZMYND8 (zinc finger MYND-type containing 8)
- KHDRBS1 (KH RNA binding domain containing, signal transduction associated 1)
- ARPC2 (actin related protein 2/3 complex subunit 2)
- BTG1 (BTG anti-proliferation factor 1)
- SETD5 (SET domain containing 5)
- RPL35A (ribosomal protein L35a)
- PHLDA1 (pleckstrin homology like domain family A member 1)
- NKTR (natural killer cell triggering receptor)
- PARP14 (poly(ADP-ribose) polymerase family member 14)
- ATP6AP2 (ATPase H+ transporting accessory protein 2)
- TMEM41B (transmembrane protein 41B)
- CDCP1 (CUB domain containing protein 1)
- CTSD (cathepsin D)
- MX1 (MX dynamin like GTPase 1)
- CAPZA1 (capping actin protein of muscle Z-line subunit alpha 1)
- GPRC5A (G protein-coupled receptor class C group 5 member A)
- FRMD5 (FERM domain containing 5)
- SCFD1 (sec1 family domain containing 1)
- PNRC1 (proline rich nuclear receptor coactivator 1)
- PTPN14 (protein tyrosine phosphatase non-receptor type 14)
- PHLDB2 (pleckstrin homology like domain family B member 2)
- ARF4 (ARF GTPase 4)
- TXNRD1 (thioredoxin reductase 1)
- ASAP1 (ArfGAP with SH3 domain, ankyrin repeat and PH domain 1)
- BIRC6 (baculoviral IAP repeat containing 6)
- USP34 (ubiquitin specific peptidase 34)
- PHIP (PHIP subunit of CUL4-Ring ligase complex)
- UBR2 (ubiquitin protein ligase E3 component n-recognin 2)
- N4BP2L2 (NEDD4 binding protein 2 like 2)
- PTBP3 (polypyrimidine tract binding protein 3)
- KTN1 (kinectin 1)
- CLIC4 (CLIC family member 4)
- ANKRD12 (ankyrin repeat domain 12)
- DIAPH3 (diaphanous related formin 3)
- GRN (granulin precursor)
- MAP4K3 (mitogen-activated protein kinase kinase kinase kinase 3)
- PNPT1 (polyribonucleotide nucleotidyltransferase 1)
- RAB1A (RAB1A, member RAS oncogene family)
- ARHGEF3 (Rho guanine nucleotide exchange factor 3)
- PTPN12 (protein tyrosine phosphatase non-receptor type 12)
- AKAP9 (A-kinase anchoring protein 9)
- ESYT2 (extended synaptotagmin 2)
- ECPAS (Ecm29 proteasome adaptor and scaffold)
- CD2AP (CD2 associated protein)
- ARID4B (AT-rich interaction domain 4B)
- NAMPT (nicotinamide phosphoribosyltransferase)
- IFI16 (interferon gamma inducible protein 16)
- RAP1B (RAP1B, member of RAS oncogene family)
- CALD1 (caldesmon 1)
- CDK19 (cyclin dependent kinase 19)
- KYNU (kynureninase)
- NBEAL1 (neurobeachin like 1)
- ZRANB2 (zinc finger RANBP2-type containing 2)
- KDM2A (lysine demethylase 2A)
- TAX1BP1 (Tax1 binding protein 1)
- LCOR (ligand dependent nuclear receptor corepressor)
- CD46 (CD46 molecule)

Set: Piroxicam_SNU-423
Piroxicam perturbation in SNU-423 cell line (Tahoe Therapeutics)
